# CPC006 VCAP 6H-vorinostat-11.1

Organism: Homo sapiens
Source: Enrichr library LINCS L1000 Chem Pert
Set type: genes differentially expressed after treatment with a drug or compound
Resource: https://clue.io/

Up-regulated or higher (283):
A4GALT, ABCA5, ABCA6, ABCC8, ABR, ACADL, ACKR4, ACRV1, ACTG1, ADAM17, ADAMTS7, ADCYAP1, ADH5, AHCYL2, AKAP17A, AKAP9, AKR1C2, AKR1C3, ALAD, ALAS1, ALDH7A1, ALOX15B, AMDHD2, AMT, AMZ2,
ANGEL2, ANGPTL2, ANK1, ANKRA2, ANO10, AP1G2, APIP, APLNR, APLP1, APMAP, APOE, AQP1, ARF3, ARHGAP11A, ARHGAP28, ARHGAP29, ARHGAP33, ARHGAP35, ARHGEF18, ARID1A, ARL4C, ARSD, ASIC2, ATAD2, ATP6V0A1,
ATP6V0A2, ATP6V1D, AURKA, B4GALT6, BAX, BBIP1, BBS1, BEST2, BHMT2, BMP15, BPI, BRMS1, BTD, BTF3P11, C10orf95, C11orf71, C1QA, C1QB, C2CD2L, C6orf120, C6orf62, C9orf40, CA12, CA5BP1, CACNA1D,
CACNG4, CACNG5, CALCRL, CALM3, CAMK2B, CAPN9, CASQ2, CCDC144A, CCDC59, CCDC91, CCNA1, CCNA2, CCND2, CCR1, CCR3, CCR9, CCT6A, CCT8, CD1A, CD1B, CD44, CD8B, CD93, CDC14B, CDKN1C,
CDKN2A, CDO1, CELSR3, CEP170, CEP68, CEP72, CEP85, CFH, CHIT1, CHMP6, CHRNA2, CLU, COCH, COL10A1, COL11A2, COL18A1, COL1A1, COPS7B, COPS8, COPZ2, COQ8A, CPED1, CPNE6, CRH, CRIM1,
CRISP1, CRYGA, CTBP1, CUL4B, DAG1, DAPK1, DCLK1, DDX52, DHRS12, DHX38, DICER1, DKC1, DLG4, DLGAP4, DMTN, DNAH3, DNASE1L3, DNMT3L, DPM2, DPT, DRD1, DST, DUSP1, DVL1, DYNC1LI1,
EHD4, EI24, EIF2D, EN1, ENSA, EPB41L1, EPCAM, EPHA3, EPOR, EPS8L1, ERVMER34-1, ESRRA, ETAA1, EXOG, FAM182B, FBL, FCGR2C, FKBP3, FOXC2, FOXN3, GABRA6, GADD45A, GDF11, GHR, GLP2R,
GNAI3, GNAQ, GOLGA1, GPAA1, GREB1, GRTP1, GSC2, GSTM1, H2AX, HES1, HIC2, HLA-DRA, HSPH1, IGFBP1, IGFBP2, IKBKB, IKBKE, ISOC1, ITGB3, ITGB4, JMJD7, KCNQ1, KIF15, KIR3DL1, KLHL11,
LAMA3, LAP3, LEPR, LOC100287387, MAGEB2, MAP2K5, MAP3K4, MAPKAPK5, MELK, MIA2, MLLT11, MTERF3, NABP1, NFIB, NOTCH1, NPHP4, NPM1, NPTN, NPY, NQO1, NR2F6, NRF1, NRG1, NUDCD3, P4HTM,
PACC1, PACSIN3, PAGR1, PATJ, PLPBP, PLS1, PNLIPRP2, POGLUT2, POU3F2, PPIL2, PPP1R3D, PRCP, PRKCD, PRKCQ, PRSS53, PTPN22, PTPRC, PTPRF, RAB3GAP2, RADX, RASA1, RBM48, RETREG2, RIPOR1, RMC1,
RPS6KA1, SLC35F6, SPAG7, ST3GAL6, STK10, STUM, SYTL2, TAF7L, TBC1D13, TCP10L3, TEDC2, TEX41, TFDP2, THAP12, TLL2, TLN1, TMEM223, TMEM230, TMEM97, TRIB3, TRIM2, URI1, VCAM1, VWA7, WASHC3,
XK, ZC3H7B, ZNF451, ZNF586, ZNF821, ZNF83, ZNF862, ZNF91

Down-regulated or lower (183):
DHX34, CDV3, CLCA1, APOBEC3G, ASB1, STAT5B, APC2, CISD1, BAZ2A, GRIN1, ARAP2, GAA, IL17RC, DNAH17, CLIC3, NUP210, REEP5, FBXO21, QTMAN, ARL3, AKT1, PCM1, ACTR5, FERMT2, CR2,
EYA2, NUP133, IHH, HUNK, NALF2, SMNDC1, EIF1, CYP1A1, DCAF7, GBX1, CLEC4M, MYL9, CAMK2B, KCNJ13, ENOSF1, APAF1, ACSBG1, DDX46, OXCT1, CYB561, EIF3G, RERE, PAFAH1B1, ATP2C1, ARHGAP25,
CROCC, HOMER3, LINC01565, ALX4, GPR161, H3C8, ACTN4, PRDX6, RECK, COPS2, CHD3, EPHB1, DKK4, ACSL5, ELK4, CCNH, DDX43, AVPR1A, BPHL, HNRNPH2, OR7C1, CEP43, GPR137, KNG1, AUP1,
AURKA, EIF4G1, IL21R, ATP9A, GMDS, HMG20B, SNTB2, KRT19P2, MOG, COA1, UBE3C, MYO1F, ATG9A, BGN, CYFIP2, CASP3, NUP93, DDX3X, HRH3, APOBEC1, CDK5RAP3, MNAT1, DENND3, DFFA, CYP2A7P1,
ELAVL1, DCAF11, STC1, DAXX, HUS1, IL6, GRM4, BAD, DKK3, NPR2, CRLF2, EDA, TGM1, EPOR, CARS2, FHL2, JPT2, ABL2, DIMT1, SPATA6, GAPDH, PUM2, JMJD6, CSPG5, AASDHPPT,
KCNJ12, NOC2L, ASPN, CREB3L1, VPS72, NAV2, BBIP1, PAH, ASGR1, B3GALT1, RBM48, COMMD9, GFPT1, ACTR2, RFX5, AUH, OPLAH, BRD3OS, EMILIN2, KCNJ14, EIF4A1, ADSL, P2RY13, DMAC2L, ARHGAP44,
METRN, DBI, SEC61A2, PDE4DIP, CLCNKB, ATP5PO, CTNND1, DSP, HLA-DMA, AGK, TUBB6, HILPDA, ERAP2, CDC14A, DUSP4, LSR, HRC, SHB, AGER, TRAPPC6A, FAT1, DEGS1, CADM4, BMP4, ALX3,
LYRM1, TRMT5, LPGAT1, CCNT2, NOSIP, DNAJC4, GUCA2A, CCNC
